Organism: Homo sapiens
Source: Harmonizome dataset CM4AI KOLF21J CRISPRi Gene Perturbation Atlas
Set type: gene perturbation
Association: gene-gene perturbation associations by differential expression of gene A following perturbation of gene B
Measurement: gene expression by RNA-seq

Increased expression (277):
TXLNB FMO1 PAPOLB TTC16 PCDHA13 MANSC4 GPR22 AOC3 BMP8B CRB1 ADAM8 WFDC6 GNG8 OR2B6 OR2A25 CABP4 KRTAP13-4 TMEM184A LOC105378220 RTL5 TMEM225B TMC2 ADH6 CYSRT1 KIF1C-AS1
FBXO45 KISS1R MYO16 PDZD9 TNFSF15 PGBD4 TNNI1 OR52H1 ROBO4 IZUMO3 PNMA5 SDR9C7 OVCH1 GLYAT NANOS3 BTC PDYN LRIT3 TRIM13 AIFM3 CSTL1 PDE7B MS4A15 HBZ TNS4
GLRA3 LGI1 KCNE2 OR6A2 CRIP2 PHYHIPL NLRP10 HCST HAS1 GIMAP5 TCAF2 SCNN1G MFAP4 RASSF6 LYZL6 TRIM73 RHD ARSI CATSPERQ TEX53 RHCE DUSP8 STMN4 KRT86 MUSTN1
KLB ASB4 LY6K IMPG1 REP15 FAM228A HTR3E CMA1 YIPF7 LITAFD INSYN1 H3C13 CLTRN PEAK3 CHCT1 CCDC198 DNAI7 SMIM36 FYB1 VSIR TMOD4 CSAG1 UGT2A1 CLDN2 PCDHB13
ACOT1 COX7A1 ELAVL4 ZDHHC11 FAM153A USH1G ARHGDIG XPNPEP2 TMPRSS11F STKLD1 MAGEB1 PTGDR2 LTF IL16 PNPLA1 ARHGAP15 RBM44 C1QTNF9 PDE1B NHLRC4 SIM2 NPNT CLIP4 AKR1D1 CD93
PMP2 SERPINB11 THTPA SPATA31A1 RETNLB DPRX CXCR2 GCOM1 CDHR4 FHDC1 MKRN3 ADAM2 RNLS CLDN34 ZNF541 IL13RA2 TIGIT SPATA3 VAX2 PCDHGB5 PCDHGB2 CCDC154 CCL25 CT55 TTLL10
LCNL1 SLC6A17 RSPH10B CISH BCL2L15 RFFL CFAP126 KLHL10 SERPINB3 KCNA2 LMX1B PLA2G5 DRC7 SYT5 IP6K3 NT5DC4 SLC4A1 C2CD4D BAHCC1 P2RY13 CCL19 KCNN4 CYP26B1 SLC36A1 ASTL
SAMD7 MESP1 IL9R MZB1 NBPF8 TECRL NUTM2B PSORS1C1 TMEM86A RP1 SLC7A4 USP17L2 APOL3 TMEM88 ANXA2R RHOJ TRPM2 FAM81B SUN3 ZC2HC1B NME8 CSNK2A3 BARHL2 ICAM4 GCSAML
DMTN CRYAA DCT CD38 MPP4 PRSS58 CD34 ACSM4 NRSN1 MYOZ1 CMTM4 PRB2 PCP4 FAM216B RGS10 CCDC158 SPDYE10 MASP1 ZNF804A RNF128 ACTRT3 CILK1 LRRN2 TSPAN33 ZNF75D
ELK3 RAB20 ZC3H15 ADHFE1 RPGR MAX KAT14 LCN2 PYY LRRC3 CALR PYGO1 DNAH7 CTTNBP2NL ACTN4 SF3A2 CRADD DNAJC9 NEB NPHP4 RNF185 CTU1 TNFRSF21 ITGB5 RAB39B
TRIM62 FANCA SMCR8 DCTD DGKD UBE4B SHTN1 ZNF563 CDK15 RDH12 MAGT1 ARHGEF35 ERP44 SYNGR3 CENPQ GAL3ST4 ATG4B GCA ZNF431 ZNF665 CRCP MBP USP3 CPT1A GATC
RASAL1 DDT

Decreased expression (125):
RAD54B, RTN1, QRSL1, FAM24B, IL13RA1, SEC22C, SLC10A3, SACK1G, TTPAL, GNPDA2, ATOX1, GHRL, CYB561D1, DTX3L, PNRC1, CIAO3, KBTBD6, C11orf42, BTBD19, HIGD1C, SOX9, EGFLAM, NOXO1, RAB24, RGL4,
ABCG5, SLC26A3, RXFP1, GNAT2, RAD9B, LRRC61, CD36, UBE2L5, CCDC159, CLC, GDF6, MAGIX, CD248, ANO3, LTB4R2, LOC112694756, ADGRD1, TMPPE, DACT3, DES, MICAL2, TMEM81, LOC124906010, RUNX3, TRAF3IP3,
CCR9, CNTFR, TIMM17A, GNL3, PP2D1, ANKS6, PARP10, ANGPTL4, PKP3, CR1, CCDC181, GALNT12, RPL11, SCARF1, CYP20A1, ZNF653, SPATA2L, PIK3AP1, CHD1L, PPP1R42, RTRAF, TYW1B, ALG10, ATP11B, ATP1B1,
HYAL3, FTSJ3, LY6G5B, NETO1, MYBBP1A, PSMG3, RASIP1, RSKR, CLDN1, FCSK, ATXN7L2, TRIOBP, CHST13, SUCLA2, DHX33, STK38, TTC39B, HTRA1, SEMA4D, KIAA0040, INPPL1, DMKN, TMEM92, EML2, RMDN2,
ELK1, NUDT22, INAFM1, FKBPL, CBY3, RILP, ACP6, PODXL, RPUSD2, OSGIN2, RAC3, CNOT7, PPP6R2, CDC40, TUBB3, ZFX, CTDNEP1, ADM2, XPR1, PRELID3B, SOWAHC, HSP90B1, CLDN19, CDK9, RANBP9

Gene set: DCTN1
dynactin 1. This gene encodes the largest subunit of dynactin, a macromolecular complex consisting of 10 subunits ranging in size from 22 to 150 kD. Dynactin binds to both microtubules and cytoplasmic dynein. Dynactin is involved in a diverse array of cellular functions, including ER-to-Golgi transport, the centripetal movement of lysosomes and endosomes, spindle formation, chromosome movement, nuclear positioning, and axonogenesis. This subunit interacts with dynein intermediate chain by its domains directly binding to dynein and binds to microtubules via a highly conserved glycine-rich cytoskeleton-associated protein (CAP-Gly) domain in its N-terminus. Alternative splicing of this gene results in multiple transcript variants encoding distinct isoforms. Mutations in this gene cause distal hereditary motor neuronopathy type VIIB (HMN7B) which is also known as distal spinal and bulbar muscular atrophy (dSBMA). [provided by RefSeq, Oct 2008] (NCBI Entrez Gene Database, 1639)
